K562 ANDARINE 10UM 24H
Homo sapiens, Enrichr library Sciplex Drug Perturbation Signatures 2025

Set type: genes differentially expressed after treatment with a drug or compound
Resource: https://jaspar.elixir.no/

Up-regulated or higher (499):
ABCA8, ABCB10, ABHD12, ABHD18, ABO, ACBD3, ACER3, ACTN4, AFG1L, AFG2A, AFG2B, AFMID, AGO1, AGO3, AK3, ALS2, AMFR, ANAPC10, ANKIB1, ANKRD28, ANP32A, ANTXR2, ANXA11, ANXA5, AP2M1,
APOE, APPBP2, ARFGEF2, ARHGAP12, ARHGAP15, ARHGAP4, ARID1A, ARID1B, ARL13B, ARMH3, ASH1L, ATAD2, ATAD2B, ATAD5, ATG5, ATP2A2, ATP2A3, ATP5F1A, ATXN7L1, BABAM2, BCAS3, BCR, BLM, BLMH, BLTP2,
BMAL2, BPTF, BRIP1, BTAF1, BTBD9, BTNL9, CADM2, CALM2, CAMK2G, CAMKMT, CAMSAP1, CAMTA1, CAPN7, CBFA2T3, CBX5, CCDC138, CCDC88A, CD81, CDC42BPA, CDC73, CDK19, CDK5RAP2, CEP162, CERT1, CES2,
CFDP1, CHAF1A, CHD4, CHST11, CLASP2, CLIP2, CLTC, CLTCL1, CNBP, CNNM2, CNOT11, CNOT4, COA1, COASY, COLGALT2, COMT, COPA, COX5B, COX6A1, CR1L, CRADD, CREB3L2, CRTC1, CTDNEP1, CUL3,
CUX1, CYP20A1, CYTH1, DCAF10, DCUN1D1, DDX6, DECR1, DENND5A, DEPDC5, DESI2, DHRS3, DIAPH3, DIDO1, DNAJB6, DNAJC16, DOCK8, DPY19L1, DRAM2, DTL, DYRK1A, EIF3E, EIF4G1, EIF4G2, ELP3, ENSA,
EP300, EPRS1, ERC2, ESYT2, EZH2, FAM13A, FAM171A1, FAM193A, FANCA, FBXL17, FBXO11, FDPS, FERMT3, FLNB, FLOT1, FNBP1, FNBP4, FNDC3B, FOSL1, FRRS1, FTL, FYB1, GALM, GALNT12, GALNT15,
GATA3, GCNT2, GFRA1, GNAQ, GNAS, GOLGA4, GOSR1, GPAT3, GPC5, GPD2, GSE1, GSTK1, GTF2I, HADHB, HDAC4, HEATR1, HMBOX1, HMGCS1, HNRNPLL, HSPH1, IKBKB, IKZF4, ILRUN, IMMP2L, INPP4A,
INSIG1, INTS6, INTS6L, INTS7, IP6K1, IQGAP2, ITSN2, JAK2, KANSL1, KCMF1, KCNQ5, KDM4B, KDM4C, KIAA0319L, KIF13A, KIF13B, KIF18A, KIF2A, KRT18, KSR1, LAPTM4B, LARGE1, LARP1, LARP1B, LBR,
LIMCH1, LMNB1, LNPEP, LONP1, LPCAT3, LPP, LRBA, LRP1B, LYRM4, MACROD2, MAD1L1, MAGED1, MAP4K3, MAPK1IP1L, MBD5, MED13, MED13L, MED28, METTL15, MICU1, MIPOL1, MKNK2, MMAB, MNAT1, MRPL42,
MRPS5, MSH6, MTG2, MTHFR, MYO3B, NAA25, NALF1, NAT10, NCALD, NCK2, NCOA1, NCOA3, NCOA6, NDUFA10, NDUFAF8, NEDD4, NEK7, NEMF, NETO2, NFE2L2, NIPAL3, NKTR, NOL10, NOL11, NOL4L,
NOP58, NPAT, NPL, NR2F2, NRAS, NRF1, NSD2, NSMAF, NSRP1, NUMA1, OLA1, OXSR1, P2RX1, PACS2, PAIP2, PAQR3, PARD6B, PBRM1, PBX3, PCBD2, PCGF5, PCM1, PCNP, PDCD6IP, PDE7A,
PDIA3, PDIA6, PDLIM5, PDS5A, PDZD8, PFKFB4, PGK1, PHC3, PHF20, PHIP, PIGL, PIP4K2A, PIP5K1A, PIP5K1B, PKN2, PLA2G12A, PLCB1, PLD3, POLA1, POLE, POLR1D, POLR2J3, POLR3C, PPARGC1B, PPIP5K2,
PPM1H, PPP3CA, PRAME, PRKAR1B, PRKDC, PRPF6, PRR11, PSMC2, PSMF1, PTBP3, PTPN7, PTPRA, PUM2, QPRT, R3HDM1, RAB11FIP1, RAB7A, RABGAP1L, RACK1, RAD23B, RAD51B, RAP1GDS1, RBM10, RBM25, RBM28,
RBM33, RBMX, RBPJ, RCSD1, REV1, RFC4, RHAG, RHOG, RING1, RIPOR3, RNF145, RNF157, RNFT2, RNPEP, RPL13A, RPL37A, RPL5, RPLP0, RPLP2, RPS12, RPS16, RPS19, RPS6, RPS6KC1, RPS9,
RREB1, RSL1D1, RSRC1, RUNX1, SAMD4B, SAMHD1, SATB2, SBNO1, SCAF11, SCD, SEC13, SEC22A, SEC61A1, SEMA3C, SERGEF, SET, SETX, SFMBT2, SFXN4, SH3D19, SIL1, SINHCAF, SKI, SLC25A15, SLC25A37,
SLC27A5, SLC2A13, SLC39A10, SMAD6, SMARCA4, SMARCAD1, SMC3, SMG7, SMIM44, SMURF2, SMYD4, SNX6, SNX8, SORCS1, SORT1, SOS1, SP3, SPIDR, SPIRE1, SPNS1, SPOP, SPPL2A, SPTBN1, SPTLC2, SRP72,
SSBP2, SSH2, SSR2, ST6GAL1, STAT5B, STIM1, STK38, STRN3, STXBP5, SUB1, SUCLG2, SUGP1, SUMO1, SUZ12, SYDE2, SYNJ2, SYNRG, TANC2, TANGO2, TARS2, TBCA, TFB2M, TFCP2, TFDP2, TGFB1,
THADA, THOC2, THRB, TIAL1, TIMP1, TLK1, TM9SF4, TMEM168, TMEM41B, TMEM63A, TMX4, TOB2, TOMM20, TRAK1, TRAK2, TRAPPC9, TRIM27, TRIM38, TRIM44, TRIM58, TRIR, TRMT61B, TRNAU1AP, TRPC4AP, TRPM7,
TSPAN14, TTC27, TTC3, TTC7B, TUBA1B, TXLNA, UBAP2, UBC, UBE2K, UBE2N, UBE2R2, UBE3C, UBE4A, UGCG, UQCRC2, USP22, USP24, USP34, UTP20, UTP4, VARS1, VCL, VHL, VIM, VKORC1L1,
VMP1, VPS13A, VPS29, VRK2, WDR4, WNT5B, XKR3, XPO1, XPO6, XPO7, YIPF5, ZBTB4, ZC4H2, ZDHHC14, ZDHHC5, ZEB2, ZER1, ZKSCAN1, ZMYM2, ZNF100, ZNF138, ZNF280D, ZNF644, ZNF800

Down-regulated or lower (497):
LYN, LARS2, UBTF, ETV6, RBM39, ZCCHC7, UBA2, CDC25C, MON2, GNPDA1, BIRC6, NSMCE2, TMEM217, EVI5, XPO5, FBXO42, LRP12, RC3H1, VAPA, GAPVD1, USP6NL, GOT2, TBL1X, MAP4, RAB10,
SFTPA2, PACS1, AKAP9, LTBP1, ACVR1, LRRC41, DYNLL1, DIP2B, PROC, SND1, RCOR3, RARS2, CFAP299, CDK6, PSMD2, UBE2G2, EFL1, NDRG1, DARS1, IPO7, SGO1, ANK1, CLASP1, CPEB4, LDLR,
RPL29, SEC11A, ZNF3, SNTA1, TAOK1, YARS1, CASC3, TTBK2, SBF2, UBA6, SPATS2, VPS13B, ABCA3, DCAKD, HSPA9, CRPPA, TYW1, TCF20, FLNA, TPX2, RELN, SENP5, ZBTB44, SH2B1, CAB39,
EML2, PDXDC1, AKIRIN1, HIBADH, RANBP10, ATP5MC3, GSR, TP53BP2, RRM1, SUCO, STMN1, PHF8, DNAJC9, JMJD1C, CCDC91, ERI3, DENND1A, RAPGEF2, UBE2L3, PXDN, HSP90B1, NUP160, CENPC, DNMT3B, VPS13C,
TUT4, HBS1L, RAD18, ATG7, EYA3, MYB, SMYD3, COX5A, GTF2F2, CDIN1, GAB2, EPB41, DNAJC6, RUFY2, HM13, CHD6, SH2B3, USP33, MAP3K2, SLC20A2, KLHDC4, SMC1A, SLC7A6, TNFAIP8, SAMD4A,
MAN1A1, USP15, CHEK1, UBAC2, IARS1, ARHGAP11B, ZBTB20, HDAC1, TRNT1, BCOR, UBR5, SRPK1, JAK1, GFOD1, CNTNAP2, ATP1A4, YES1, COG5, CDKAL1, TRIM24, AHDC1, REEP3, ANP32B, TENM1, SUMF1,
TUBB, HERC4, LRRC8B, CEPT1, IGF2BP1, SLC38A1, NAP1L4, MAML2, FAM117A, PIK3CB, TMF1, MAPKBP1, BTBD1, MMS22L, TULP3, POGZ, NIPBL, GAPDH, PSMA1, NUP214, RBM19, CYSTM1, COPB1, PARPBP, TTI1,
MACC1, PPP2R2A, RAB31, ITGA5, ASPH, AARS1, TCF3, GARRE1, ZNF638, TMEM181, NDUFS5, NUDCD3, COP1, ZNF83, CENPE, PCDHB16, DBT, POLH, PA2G4, CTCFL, ANKRD17, OCIAD1, CENPF, CLEC16A, CCAR1,
KPNA3, ATG10, NUP210, STON2, KIF4A, NCAPD2, CDK17, P4HA1, LTAP1, PCDH9, SAFB, PCED1B, PKIB, DMD, MBNL2, SRPK2, NFIA, GPHN, KDM5A, KNL1, SNRPD2, BLTP3A, WDR7, PARK7, TASOR2,
MAGI3, TTC1, NFATC2IP, MAP3K14, CEP170, YWHAG, ECPAS, KMT2A, POFUT4, RSF1, EIF4G3, MAP1B, FYCO1, FAM222B, PSMD8, AKAP1, OTUD7B, PNPLA8, ATXN2, SOX6, NT5C2, PTGES3, METTL16, NCAPG2, ANK3,
PRKD3, SYNGR2, ZNF586, BDP1, HBE1, NUSAP1, WASL, RHEB, SLC6A6, RASSF1, TBL1XR1, RTN4, SLC2A3, MAVS, PHF3, TAC4, POLR1B, HGS, RAB3GAP2, MACF1, NUP107, MTF2, PHYKPL, SHTN1, HDLBP,
ELAPOR2, ANKRD26, SLC35F5, SEC14L1, PPP6R3, SAMSN1, LRRFIP2, WASF2, ETF1, CAVIN1, XRCC6, FAAP20, MOV10, PLCL1, AGPAT4, STIL, PHTF2, CSE1L, MDN1, MBOAT2, FHIT, MAPK6, SFPQ, PHF19, CSTPP1,
SLCO2B1, ZFYVE28, DMXL1, FAF1, LEPROTL1, SEPTIN9, CCDC57, CTBP2, CTNNA1, KTN1, LUZP1, CANX, SREBF1, USP32, TBC1D22A, SPAG9, UPF2, OTUD5, CD2AP, CNOT10, ARL6IP6, FARS2, ANAPC5, RICTOR, MLLT10,
MFN2, SKIC3, NUMB, WDR20, ARHGEF12, GCLM, MYO1D, ANAPC16, FASTKD1, SORBS1, TIAM2, RPS8, NMNAT1, ZFPM2, DCTN4, YY1AP1, ABHD5, GATAD2A, SSRP1, SLC25A21, GMPR, IGF2BP3, POLR2L, MORF4L2, SCARB1,
RPL7L1, CDH12, TERF2, MAP4K4, DLGAP3, VPS13D, NUP54, DCP1A, CDC14A, AK1, BAZ1B, PTP4A2, DNMT1, MACO1, TMEM245, NOL9, HNRNPD, ZNRF1, UBR3, PPM1E, ZNF804A, GATAD2B, TPM3, CRKL, SLC7A11,
RBM26, PRC1, SLC39A11, DSCAM, MAPKAP1, CLOCK, EEF2K, COMMD10, UBE2O, WWC2, EXOC2, PDSS2, SWI5, MKI67, HBP1, ATP6V0A2, ANKS6, MAP3K8, HSPA5, TNRC18, LMNB2, DIAPH1, SCAI, PHKB, AFG3L2,
STK40, DNM1L, DST, APTX, ZMYND8, ECI1, HNRNPA2B1, RBBP4, NR2C1, MPZL1, POT1, ANKRD12, SEC63, FAM13B, TM7SF3, FER, DSG2, SPRED2, URB1, TTC17, DPP8, PTPRC, AHCYL2, UBAP2L, FBXW7,
DDX39B, STRBP, RNF121, DAPK1, ANO6, CDCA2, KIF14, ZFAND3, PSME4, PHACTR4, ZC3HC1, SUPT16H, HLTF, NAP1L1, SHPRH, TMEM135, CHCHD3, DNAJC11, BTG1, LIMA1, HPS1, ZFYVE9, ARHGAP18, KCTD20, LATS1,
ITPR1, NCOA7, HBG2, HNRNPK, LGALS1, TBC1D14, RHOBTB3, FKBP8, RHOT1, ACAP2, STX18, ANKRD11, TANK, MPP2, RNF215, MICAL3, NEK1, MVD, INVS, TMEM38B, SON, TENT2, RPRD1A, CS, SSR1,
RBM15, UBR4, RALGAPA1, TUSC3, INTS4, NCKAP1, FGF13, PPA1, AIG1, SRRM1, MAP3K20, SELENOS, LARP4, ESYT1, PSMB7, TCP1, SPG11, MAPK1, PARVB, PICALM, GNPAT, GTF2F1
